# CPC019 VCAP 6H-BRD-K46373671-10.0

Organism: Homo sapiens
Source: Enrichr library LINCS L1000 Chem Pert
Set type: genes differentially expressed after treatment with a drug or compound
Resource: https://clue.io/

Up-regulated or higher (12):
- ADAMTS7 (ADAM metallopeptidase with thrombospondin type 1 motif 7)
- ADCK2 (aarF domain containing kinase 2)
- APC2 (APC regulator of Wnt signaling pathway 2)
- ARL2BP (ARF like GTPase 2 binding protein)
- ASIC2 (acid sensing ion channel subunit 2)
- ASPH (aspartate beta-hydroxylase)
- CCHCR1 (coiled-coil alpha-helical rod protein 1)
- CCL5 (C-C motif chemokine ligand 5)
- CCNH (cyclin H)
- EHMT1 (euchromatic histone lysine methyltransferase 1)
- OLFML2B (olfactomedin like 2B)
- TMEM97 (transmembrane protein 97)

Down-regulated or lower (10):
CEBPZ, CLCNKB, CTNNAL1, DBI, DDX28, GMFB, INO80B, KAZALD1, KRT4, KRT5
